Gene set: GPR146 knockdown 96h PC3
Species: Homo sapiens
Database: Enrichr library L1000 Kinase and GPCR Perturbations
Set type: genes differentially expressed after knockdown, knockout, mutation or overexpression of the named gene
Resource: https://clue.io/

Up-regulated or higher (300):
AAK1, AATF, ACKR5, ACSBG1, ACTA2, ADCY1, ADI1, ADTRP, AGRP, AHSA1, AMPD3, ANGPT4, ANKRD27, ANKRD6, APBB2, ATG101, ATP10B, ATXN2L, ATXN3, AZIN1, BAG4, BLCAP, BMS1, BNC1, BTN3A1,
C3orf36, C6orf15, CA5BP1, CALCR, CAMK1G, CAPRIN2, CARS2, CASP2, CCDC33, CCDC6, CCDC9, CD2AP, CDKL5, CDKN1A, CDKN2A, CEACAM4, CELF1, CEP250, CFAP45, CFDP1, CHIT1, CHST11, CLDN11, CLTB, CNKSR1,
COL5A3, COL7A1, COXFA4L2, CSNK1G1, CST2, CSTPP1, CYP19A1, DCAF8, DDX21, DDX41, DGKB, DLX4, DLX6, DNAH6, DOCK6, DOCK9, DRC11, DRP2, DSP, DUSP21, EEF1D, EFL1, EFNA2, EGR4, EIF3B,
ELK4, ELL, ELSPBP1, EPB41L4A, ERN1, ESM1, EXOC7, EXOSC2, EYA2, FABP6, FAM120A, FAM76A, FBXL18, FCMR, FOXC2, FSCN1, FTH1, FTL, FUZ, G3BP1, GAB2, GATA2, GBF1, GJB5, GM2A,
GNB5, GNL3, GNL3LP1, GP6, GPR4, GPR6, GSK3B, H4C7, HAPLN2, HHLA1, HK2, HLA-DQB1, HOMER2, HSP90AB1, HSPA6, HUWE1, HYMAI, IARS2, IDH3G, IDUA, IGKV1-5, IGKV1D-8, IL12A, IL15RA, IL36RN,
INHA, IQSEC1, IRF9, KAT2A, KAZN, KCNE2, KCNG1, KDM5A, KDM5B, KIR2DL4, KIR3DL3, KLF3, KLHL12, KLK13, LDB1, LLPH, LOC100131532, LOC100134713, LOC100507619, LOC202181, LOC441204, LRP1B, LRRC8B, LRRK1, MAK,
MAML3, MAN2A1, MAP2K1, MAP2K7, MAPK4, MARK3, MAU2, MC3R, MCCC1, MEAK7, METTL2B, MFN1, MGAT5, MGC2889, MICOS10P1, MOS, MPZL2, MRPL9, MRTFA, MUC7, MYO15B, MYOC, NCOA3, NEUROG2, NF1,
NHP2, NIPBL, NOP16, NOTCH4, NPAP1, NPRL3, NSD1, NUP88, OR7C1, P2RX5, PABPC1, PBX2, PCDHGA8, PDE2A, PDGFA, PDGFB, PGM1, PGM5, PGS1, PHF21A, PHLDB1, PKN2, PLA2G1B, PLA2G2E, PLPP2,
POR, PPARD, PRKAR1B, PRKCI, PRMT2IP, PRRC2B, PRRG3, PRSS1, PTK2B, RABGGTB, RAP1GAP, RARG, RASA2, RASGRP2, RBFA, RBM42, RCVRN, RGS20, RHO, RHOBTB2, RPIA, RPL3, RSRP1, RYR2, SAFB,
SEC14L5, SEC24B, SERPINI2, SFSWAP, SH3BP5, SH3GL1, SH3GL2, SH3PXD2A, SHC3, SIN3B, SLC12A6, SLC2A6, SLC9A8, SLCO1A2, SMG6, SMG7, SMIM8, SMNDC1, SND1-IT1, SNRK, SNX27, SP3P, SPAG11B, SRCAP, SREK1,
ST3GAL4, TAB1, TAOK3, TAP2, TAS2R13, TAX1BP1, TBC1D22B, TBC1D9B, TBX6, TECTA, TET3, TEX28, TGFBR1, TIGAR, TLE3, TMEM74B, TOMM70, TRAF3IP2, TREML2, TRIB1, TRIO, TRPC2, TSEN34, TSPYL2, TUBG2,
UBR2, UFM1, UPF1, USP22, WNT16, WNT3, WNT7A, WWC1, YES1, ZBED4, ZC2HC1A, ZFP2, ZFP36, ZMYM3, ZNF117, ZNF133, ZNF248, ZNF334, ZNF337, ZNF345, ZNF460, ZNF669, ZNRF4, ZSWIM1, ZXDB

Down-regulated or lower (300):
PARP1 COPB2 FANCG U2AF2 MPHOSPH9 CYP3A5 NDST4 SMPD1 RECQL AURKA JPH2 DNAJC8 CETN1 LDHB HMMR GSS PDCD5 PCDHB13 NAGLU GTF3C2 ZNF385D AKAP7 LOC100507284 B4GALT7 CNTLN
TNNT3 RRM1 ACP2 ADGRB1 USP10 DCUN1D4 GLCE TMEM208 RAB23 CENPO MRPS16 BIN3 LRRFIP2 TAT TMCO1 CT55 SUV39H1 MYL7 POFUT1 ACTR8 PRORP ZMYM6 CCDC70 PWP1 NDUFA9
PRSS22 SNRPD3 SCARB2 PPIA SYNGR2 OXA1L IER3 ODAD2 H2AX MST1L RDH5 USP1 B4GALNT1 MAN1A2 SPCS3 PPP5C ZNF253 TIMELESS ADPGK FKSG49 SPACA1 PRODH2 BIRC5 MTNAP1 RNLS
CHMP2A C9 TRAM1 CYBRD1 GRB14 SLC2A8 LOC282997 PDXDC1 BARD1 SNX6 ZBTB1 FBXL8 LAP3 CHKA LINC00652 DGCR5 NSD2 SNTB2 PRIM1 CEP76 ZWINT BLZF1 GRM1 CXCR6 RAB5IF
PLD2 OLFM4 SOX30 ARL8B ELAC1 MED8 ZDHHC6 DUSP6 TK1 CDC45 ADAM20 PUF60 RAD51 ZNF35 RAN TDG RPS27 AKAP4 LRP2 CD1E ACADL TREX1 RPS24 FGF8 USP24
BCKDHB TEDC2 PIGL KLHL23 SYNJ1 APPBP2 POFUT2 GYS2 SACM1L MCM6 CLUHP3 SLC7A2 APOBEC3F TRPV4 NDUFAF5 EIF2B1 CCDC86 NUSAP1 ABCB1 HGFAC ST3GAL2 VPS28 PDE4D CDK5RAP1 FUS
GNPDA1 CADPS GJA3 MLXIPL CRIM1 PGAM2 GRK1 LUZP1 KIF2C FIP1L1 TRIM9 VPS45 KCNK7 OSGEP RTN4 RPL24 CNGB3 PRPF31 HIF3A CENPB BLMH BSCL2 FAM182B ADRA1A IBSP
THOC6 SMARCA1 DNASE1 TAF5L GFPT1 DDO POLR2L GOSR2 TRAPPC8 RPP30 PRKRIP1 CACNA1E GNAT1 ATPAF2 TCP10L VPS13A RB1 CCDC106 CYP2B6 MYL10 HSF4 SPOUT1 RER1 TXNRD1 SIX6
SCLY DHX29 TRA2B GLUD2 LBR ZC2HC1C PRDX6 KARS1 ENY2 RPS18 EPM2A TNFSF14 RPS15A BLVRA BLTP3B SDHB PHAF1 RPL32 LANCL1 SYCP1 ZFAND5 EXOG DYNLRB1 NPY5R POLR2I
PSMD3 PEX10 TIAM1 NOP14-AS1 MTOR MAGEB3 FAM169A GABRA6 MRPL20 PPP6R2 TCF15 NRXN1 CUL1 PAXBP1 NACA2 SUZ12P1 ZW10 CSF1 TMEM243 ROBO3 MATN4 GLYAT CDKN2A-AS1 HSPA8 ACTR3B
TRBV10-2 RPL27 FNDC3A TEX10 UBR4 DMAC2L TBC1D19 PROP1 FMO1 RGS9 CPEB3 AP3B1 DR1 WWOX POLR3F RPS12 PBLD TGM3 YAF2 PFN1 CD84 YKT6 BTBD1 PPP1R11 PCYT2
XRCC1 GPN3 CPNE3 NSL1 CELF3 ASB13 INTS14 PPP2R5A CDC42 PPP2R3C PTPN18 TREH GRM7 SEC23A HADH LOC440792 CYP4F3 RPS13 PDHB GRM2 SMARCA2 MAT1A NEK4 WASHC3 BIN1
